Set: BRD-K20755323_-666_A549_6.0_h_40.0_um
Species: Homo sapiens
Database: Harmonizome dataset LINCS L1000 CMAP Signatures of Differentially Expressed Genes for Small Molecules
Set type: small molecule perturbation
Association: gene-small molecule associations by differential expression of gene following small molecule perturbation
Measurement: gene expression by L1000 assay

Increased expression (104):
1060P11.3 AARS1 ADIRF AKR1C2 ALDH2 AREG ARHGEF2 ASNS ASS1 ATF3 ATF4 AZGP1 BTG1 BTG3 CARS1 CBS CCNB1IP1 CCPG1 CD55 CEBPG CFD CLDN3 CREB3L2 CXCL2 CXCL3
CXCL8 DDIT3 DDIT4 DDX10 DNAJB9 DNAJC3 EPRS1 FHL2 FKBP11 FOSB GADD45B GAREM1 GARS1 GFPT1 GRB10 HERPUD1 HMOX1 HSPA13 HSPA5 IARS1 IER3 IFRD1 IGHD IGHM IGKC
IGKV3-20 IGLJ3 IGLV3-19 IL6 KDELR2 KLF2 KLF4 KRT18 KRT7 LARP6 MOCOS MPO MT1M NFIL3 NIBAN1 NNMT NR4A2 NUCB2 NUPR1 PER1 PHGDH PLPP3 PMAIP1 PSAT1 PTGS2
PTX3 PYCR1 RAB2A S100P SARS1 SCRG1 SEC31A SERPINE1 SH3YL1 SHMT2 SLC25A36 SLC38A1 SLC3A2 SLC7A11 SSR4 STC2 TACSTD2 TAF1D TCEA1 TES TIPARP TNFAIP6 TRIB3 TSC22D1 TSC22D3
VEGFA WIPI1 XBP1 YARS1

Decreased expression (47):
WSB2, CDC25A, TFAP2A, DUSP22, CCNF, RRM2, QPCT, PUDP, EXOSC4, PLK1, CENPA, KPNA2, ENC1, DNAJA1, LAPTM4B, FASTKD5, PI3, DNAJB1, VWA5A, HOPX, SERPINB6, CKS2, HMMR, KLK10, CXCL14,
GAS2L1, RPS11, TRIM14, NMU, ACTG2, HSPA8, AURKA, LEF1, FAR2, NPL, CTSC, KIF20A, FYB1, ST6GAL1, TACC3, CCNA2, BCHE, CAV1, ADGRA3, PRAME, IDI1, RBP1
